Organism: Homo sapiens
Source: Enrichr library Microbe Perturbations from GEO
Set type: genes differentially expressed after infection
Resource: http://www.ncbi.nlm.nih.gov/geo/

Up-regulated or higher (191):
ABCC5, ABHD12, ACSS2, ADAP2, ADORA3, ALDH1A1, ALPK1, AMDHD1, AMPD2, ANKRD22, ARHGAP17, ARHGAP18, ARHGAP9, ASB13, ASRGL1, ATG4C, ATP6V0D1, AVPI1, BAIAP2-DT, BANK1, BLNK, BTLA, C1orf162, C2CD2, CALHM2,
CCDC112, CCDC9B, CD14, CD180, CD300LF, CD36, CD72, CDCA7L, CEBPA, CHST13, CLEC10A, CLEC4A, CLMN, CMTM7, COMMD9, CPPED1, CSF1R, CTSC, CXXC5, CYBC1, DAB2, DBNDD2, DCANP1, DHRS1, DHRS9,
DISC1, DOK2, DOK3, EVI2A, EVI2B, FAM156B, FAM226B, FAM78A, FCGR1BP, FCGR1CP, FCRL1, FES, FGL2, FIG4, FKBP1B, FRAT2, FYB1, FZD2, GAPT, GAS6, GGTA1P, GLUL, GNPDA1, GRAMD4, GRK3,
GTF3A, HAMP, HDHD5, HHEX, HLA-DMB, HS3ST2, HTRA4, HVCN1, ID3, IFFO1, IFNGR1, INAFM2, KCNJ5, KCTD12, KIAA0930, KLHDC8B, LGALS2, LILRB5, LINC01094, LOC100129550, LOC100131993, LOC100272216, LOC100507239, LOC100509635, LOC100510692,
LOC284837, LRRK2, LTA4H, LY96, MARCHF1, MAST3, MGAT4A, MGME1, MICAL1, MIF4GD, MNDA, MPEG1, MS4A14, MS4A6A, MSRB1, MYO18A, NAGK, NAIP, NBPF1, NCEH1, NCF4, NICOL1, NPL, NTAN1, OLFML2B,
ORAI3, P2RY13, P2RY14, P2RY6, PAK1, PAQR8, PCDH9, PDK4, PECAM1, PIP4P2, PLA2G15, PLEKHA2, PLXDC2, PNPLA6, PRAG1, PRAM1, PRXL2B, PYCARD, RAB24, RAB42, RASA4, REEP4, RGS19, RNASE6, RNF44,
SAC3D1, SECTM1, SERINC5, SERPING1, SGSH, SIDT2, SLAMF8, SLC12A7, SLC15A2, SLC26A11, SLC27A1, SLC29A3, SLC45A4, SLC46A3, SLC47A1, SLCO2B1, SNHG12, SNX30, SUCNR1, SYK, SYT17, TBC1D14, TBC1D2, TEX2, TGFBI,
TIFAB, TLR5, TMEM170B, TNFSF13, TUBA1A, UBAC1, UCP2, UVRAG, VAMP5, VAMP8, VSIR, YPEL4, ZBED3, ZDHHC7, ZFYVE26, ZYG11B

Down-regulated or lower (409):
ABL2, ACOD1, ACSL1, ACSL5, ADA, ADM, AGO2, AK4, AKR1C3, ALCAM, ANKRD1, ANXA5, AQP9, AREG, ARFGAP3, ARL4A, ARL5B, ARL8B, ARRDC3, ARRDC4, ASAP1, ASAP2, ATP13A3, ATP2B1, ATP2B1-AS1,
ATP2C1, AZIN1, B4GALT5, BAALC, BAZ1A, BCAT1, BCL2A1, BIRC3, BTG3, BZW1, C11orf96, C1orf122, C2orf76, CASP1, CASP5, CCL1, CCL15-CCL14, CCL18, CCL2, CCL20, CCL23, CCL3, CCL4, CCL7, CCL8,
CCNA1, CCRL2, CD109, CD274, CD38, CD44, CD58, CD69, CD80, CD83, CD96, CDKN2B, CHST2, CKB, CLEC4E, CLIC3, CLIC4, CMPK2, COXFA4L3, CPA3, CPEB2, CRIM1, CRLF2, CSF2, CSF3,
CSRNP1, CSRP2, CTHRC1, CXCL1, CXCL10, CXCL11, CXCL2, CXCL3, CXCL5, CXCL6, CXCL8, CYP27B1, DDIT4, DDX21, DDX60, DDX60L, DENND5A, DHX58, DLD, DNAAF1, DNAJB6, DNAJB9, DNAJC3, DNAJC6, DUSP1,
DUSP2, DUSP5, E2F7, EBI3, EHD1, ELOVL7, EOGT, EPOP, EREG, ETS2, EZH2, F3, FAIM, FAM177A1, FERMT2, FGFBP2, FGR, FJX1, FNDC3B, FNIP2, FOSL1, FOSL2, FOXO3, FSD1L, FUT4,
G0S2, GADD45G, GBP1, GCH1, GCLM, GEM, GJB2, GLIS3, GPR137B, GPR84, GRAMD1A, GRAMD2B, GSDME, H1-2, H2AC19, HCAR3, HERC5, HES1, HEY1, HIF1A, HIVEP1, HMGN2P46, HS3ST3B1, HSPA13, ICAM1,
IDO1, IER3, IER5, IFI44, IFI44L, IFIH1, IFIT1, IFIT2, IFIT3, IFIT5, IFNG, IFRD1, IL10, IL12B, IL15, IL15RA, IL18, IL19, IL1A, IL1B, IL1R1, IL1RN, IL20, IL24, IL36G,
IL6, IL7R, INHBA, INSIG1, IRAK2, ISG15, ISG20, ITGAV, ITGB8, JAG1, JUNB, KCNJ2, KCNN4, KLF5, KMO, KYNU, LAMP3, LOC100288675, LOC100289049, LOC100505584, LOC100506098, LOC100506130, LOC100506935, LOC100510495, LOC285628,
LOC374443, LOC401317, LOC440934, LOC644090, LOC731424, LPL, LRP12, MAFF, MAMLD1, MAP2K3, MAP3K4, MAP3K8, MAPK6, MARCKS, MASTL, MB21D2, MCOLN2, MET, METRNL, METTL1, MFSD2A, MGST1, MIR155HG, MIR22HG, MMP1,
MMP12, MMP19, MMP7, MN1, MREG, MS4A2, MSANTD3, MSC, MT1H, MT1X, MT2A, MTF1, MX1, MX2, MYO10, MYO1B, MYOF, NAF1, NAMPT, NBN, NCR3LG1, NDP, NEURL3, NFKB1, NFKBIA,
NFKBIZ, NIBAN1, NINJ1, NIPAL4, NQO1, NR3C1, NRAS, NRIP3, NXN, OAS1, OAS2, OAS3, OASL, OGFRL1, OLR1, OSM, P2RX4, P2RX7, PALM2AKAP2, PANX1, PDGFRL, PDSS1, PELI1, PFKFB3, PHF11,
PHLDA1, PHLDA2, PID1, PIK3AP1, PIM3, PLA2G4A, PLAUR, PLEK, PLEKHM3, PMAIP1, PMEPA1, PNPT1, PNRC1, PPBP, PPP1R15A, PPP1R15B, PRXL2C, PSD3, PSMA6, PSTPIP2, PTGS2, PTX3, RAB33A, RABGEF1, RAP2C,
RAPGEF2, RDX, REL, RGS1, RIGI, RILPL2, RIN2, RIPK2, RNF144B, RNF19B, RSAD2, RTP4, RYBP, S100P, SAMD9, SAMSN1, SAMTOR, SDC4, SELENOK, SELENOS, SEMA3C, SERPINB2, SERPINB8, SERPINB9, SERPINB9P1,
SERPINE1, SGMS2, SGPP2, SLAMF1, SLAMF7, SLC16A6, SLC25A32, SLC2A6, SLC35F5, SLC39A8, SLC41A2, SLC43A3, SLC7A11, SLC7A5, SMAD7, SMIM3, SMS, SNX9, SOCS3, SOD2, SPECC1L, SPHK1, SPINK1, SPP1, SPSB1,
SQOR, SRXN1, STARD4, STAT4, STK26, STX11, SUSD6, SYNGR3, TCN1, TDRD7, TFPI2, THBD, THBS1, TIPARP, TLNRD1, TLR2, TMEM135, TMEM185B, TMEM217, TNF, TNFAIP2, TNFAIP3, TNFAIP6, TNFAIP8, TNFRSF4,
TNFRSF9, TNFSF15, TNFSF9, TNIK, TNIP1, TNIP3, TP53BP2, TP53INP2, TPM4, TRAF1, TREM1, TRIP10, TSLP, TUBB2A, TUBB6, TXN, UAP1, UBTD2, UPP1, USP12, USP18, UXS1, VIM, WNT5A, WTAP,
YRDC, ZBED2, ZBTB21, ZC3H12A, ZC3HAV1, ZNF267, ZNF697, ZNFX1, ZNRF2

Gene set: Mycobacterium tuberculosis H37Rv_human_macrophage_GDS3540_microbe:77
Study: GDS3540
